Gene list: Pitavastatin (Calcium)_BT-474
Species: Homo sapiens
Database: Harmonizome dataset Tahoe Therapeutics Tahoe 100M Perturbation Atlas
Description: Pitavastatin (Calcium) perturbation in BT-474 cell line (Tahoe Therapeutics)
Set type: drug perturbation
Association: gene-drug perturbation associations by differential expression of gene following drug perturbation
Measurement: gene expression by RNA-seq

Increased expression (100):
ACSS2, CATSPERB, ACACA, ERBB2, SCD, PBX1, TRPS1, CD46, YPEL2, CEP250, PPP1R15A, FADS2, SHANK2, STRN3, MDM2, ECT2, AHNAK, HSPA8, KAZN, SLC7A2, CEMIP, CLIC4, HSP90AA1, ACSL1, IGFBP5,
ELOVL5, ENAH, HSP90AB1, PTPRN2, ZBTB20, UNC13B, LPP, FDFT1, MAP7, HNRNPH1, ANK3, NREP, CNOT12, ARHGEF38, IDI1, BCAS1, PRLR, NAALADL2, LGALS12, S100P, NEBL, EFNA1, MYO9A, ZFP36L1, CTNND1,
ALCAM, PDXDC1, LCOR, PAWR, ARHGAP32, CENPF, RNF19A, DIP2C, FRY, YWHAG, DUSP16, INPP4B, LRBA, NSD1, MTMR12, GREB1, PRKDC, GIGYF2, MBNL2, PTPRK, MVD, NUMA1, TOP2A, HSPD1, MBOAT1,
USP9X, PDE10A, MSMO1, HSD17B12, GMDS, DDX46, CYP51A1, TENM2, ELF3, FDPS, KIF16B, GMPS, MYL6, TC2N, TPR, PDE4D, RNF114, CTBP2, N4BP2L2, DYNC1I2, XBP1, MAPK4, LRP1B, RPS3, RALGAPA2

Decreased expression (100):
- NCOA3 (nuclear receptor coactivator 3)
- VMP1 (vacuole membrane protein 1)
- SERPINA3 (serpin family A member 3)
- RPS6KA3 (ribosomal protein S6 kinase A3)
- NDRG1 (N-myc downstream regulated 1)
- ITGA2 (integrin subunit alpha 2)
- USP53 (ubiquitin specific peptidase 53)
- ABCC3 (ATP binding cassette subfamily C member 3)
- FBXL20 (F-box and leucine rich repeat protein 20)
- FTH1 (ferritin heavy chain 1)
- GAPDH (glyceraldehyde-3-phosphate dehydrogenase)
- PHLDB2 (pleckstrin homology like domain family B member 2)
- ZFAND3 (zinc finger AN1-type containing 3)
- ACTG1 (actin gamma 1)
- STAT1 (signal transducer and activator of transcription 1)
- SMYD3 (SET and MYND domain containing 3)
- MT2A (metallothionein 2A)
- GRB7 (growth factor receptor bound protein 7)
- RPL19 (ribosomal protein L19)
- THSD4 (thrombospondin type 1 domain containing 4)
- ASPH (aspartate beta-hydroxylase)
- TSC22D2 (TSC22 domain family member 2)
- LOC112694756 (uncharaterized LOC112694756)
- CLTC (clathrin heavy chain)
- ITGA3 (integrin subunit alpha 3)
- P4HB (prolyl 4-hydroxylase subunit beta)
- ANKRD36C (ankyrin repeat domain 36C)
- MCL1 (MCL1 apoptosis regulator, BCL2 family member)
- TRPC4AP (transient receptor potential cation channel subfamily C member 4 associated protein)
- UBE2H (ubiquitin conjugating enzyme E2 H)
- ASCC3 (activating signal cointegrator 1 complex subunit 3)
- PDLIM5 (PDZ and LIM domain 5)
- ADARB1 (adenosine deaminase RNA specific B1)
- RICTOR (RPTOR independent companion of MTOR complex 2)
- PARP14 (poly(ADP-ribose) polymerase family member 14)
- BZW1 (basic leucine zipper and W2 domains 1)
- EGFR (epidermal growth factor receptor)
- TRIO (trio Rho guanine nucleotide exchange factor)
- FNDC3A (fibronectin type III domain containing 3A)
- KDM3A (lysine demethylase 3A)
- DTNA (dystrobrevin alpha)
- CD55 (CD55 molecule (Cromer blood group))
- POTEF (POTE ankyrin domain family member F)
- ZNF148 (zinc finger protein 148)
- AHR (aryl hydrocarbon receptor)
- HSP90B1 (heat shock protein 90 beta family member 1)
- KDM5B (lysine demethylase 5B)
- B2M (beta-2-microglobulin)
- KTN1 (kinectin 1)
- SLC38A1 (solute carrier family 38 member 1)
- LMNA (lamin A/C)
- MYOF (myoferlin)
- SMAD3 (SMAD family member 3)
- CREB5 (cAMP responsive element binding protein 5)
- NTN4 (netrin 4)
- RSRC2 (arginine and serine rich coiled-coil 2)
- UGCG (UDP-glucose ceramide glucosyltransferase)
- TNFAIP8 (TNF alpha induced protein 8)
- TAX1BP1 (Tax1 binding protein 1)
- LUC7L3 (LUC7 like 3 pre-mRNA splicing factor)
- HIF1A (hypoxia inducible factor 1 subunit alpha)
- AREG (amphiregulin)
- ITGB1 (integrin subunit beta 1)
- SET (SET nuclear proto-oncogene)
- NUFIP2 (nuclear FMR1 interacting protein 2)
- TNIK (TRAF2 and NCK interacting kinase)
- DOCK5 (dedicator of cytokinesis 5)
- CDH15 (cadherin 15)
- LDHA (lactate dehydrogenase A)
- CCND1 (cyclin D1)
- RAB22A (RAB22A, member RAS oncogene family)
- TXNRD1 (thioredoxin reductase 1)
- TMEM45B (transmembrane protein 45B)
- SYTL2 (synaptotagmin like 2)
- RAB7A (RAB7A, member RAS oncogene family)
- MYO9B (myosin IXB)
- PGK1 (phosphoglycerate kinase 1)
- PTPN12 (protein tyrosine phosphatase non-receptor type 12)
- RIOK3 (RIO kinase 3)
- FNDC3B (fibronectin type III domain containing 3B)
- CWC25 (CWC25 spliceosome associated protein)
- ATP2B1 (ATPase plasma membrane Ca2+ transporting 1)
- SPAG9 (sperm associated antigen 9)
- FNBP1 (formin binding protein 1)
- AFF1 (ALF transcription elongation factor 1)
- ZSWIM6 (zinc finger SWIM-type containing 6)
- ANXA2 (annexin A2)
- PLCB1 (phospholipase C beta 1)
- SRRM2 (serine/arginine repetitive matrix 2)
- CD44 (CD44 molecule (IN blood group))
- CCNI (cyclin I)
- ARID4B (AT-rich interaction domain 4B)
- OSMR (oncostatin M receptor)
- MARK3 (microtubule affinity regulating kinase 3)
- ZNFX1 (zinc finger NFX1-type containing 1)
- UBC (ubiquitin C)
- RPS6 (ribosomal protein S6)
- RABGAP1L (RAB GTPase activating protein 1 like)
- SEPTIN9 (septin 9)
- YWHAB (tyrosine 3-monooxygenase/tryptophan 5-monooxygenase activation protein beta)
